MGS105 Human skel muscle mitochondrial encephalomyopathy v ctl PMID 15728662
Homo sapiens, Enrichr library SysMyo Muscle Gene Sets

Study: PMID:15728662
Set type: genes differentially expressed in disease samples or models against controls
Resource: http://sys-myo.rhcloud.com/

Down-regulated or lower (58):
- AC243547.3
- RAD52 (RAD52 DNA repair protein)
- SCP2 (sterol carrier protein 2)
- PALLD (palladin, cytoskeletal associated protein)
- KLF4 (KLF transcription factor 4)
- ARID5B (AT-rich interaction domain 5B)
- ATP1B1 (ATPase Na+/K+ transporting subunit beta 1)
- SEMA3C (semaphorin 3C)
- PALM2AKAP2 (PALM2 and AKAP2 fusion)
- PNISR (PNN interacting serine and arginine rich protein)
- RTCA (RNA 3'-terminal phosphate cyclase)
- YY1 (YY1 transcription factor)
- ZC3H15 (zinc finger CCCH-type containing 15)
- RPS4Y1 (ribosomal protein S4 Y-linked 1)
- B4GALT5 (beta-1,4-galactosyltransferase 5)
- HSPA9 (heat shock protein family A (Hsp70) member 9)
- ANOS1 (anosmin 1)
- CRBN (cereblon)
- IGFBP7 (insulin like growth factor binding protein 7)
- LPL (lipoprotein lipase)
- SH3BGR (SH3 domain binding glutamate rich protein)
- TXNIP (thioredoxin interacting protein)
- FAM120A (family with sequence similarity 120 member A)
- XIST (X inactive specific transcript)
- MAP1LC3B (microtubule associated protein 1 light chain 3 beta)
- ARB2A (ARB2 cotranscriptional regulator A)
- RB1CC1 (RB1 inducible coiled-coil 1)
- REV3L (REV3 like, DNA directed polymerase zeta catalytic subunit)
- PEX6 (peroxisomal biogenesis factor 6)
- HADHA (hydroxyacyl-CoA dehydrogenase trifunctional multienzyme complex subunit alpha)
- EGFR (epidermal growth factor receptor)
- LDB2 (LIM domain binding 2)
- CCDC28A (coiled-coil domain containing 28A)
- PIK3R1 (phosphoinositide-3-kinase regulatory subunit 1)
- SLC38A2 (solute carrier family 38 member 2)
- IRS2 (insulin receptor substrate 2)
- RNF6 (ring finger protein 6)
- URI1 (URI1 prefoldin like chaperone)
- EIF1AY (eukaryotic translation initiation factor 1A Y-linked)
- CAT (catalase)
- SVIL (supervillin)
- ANXA1 (annexin A1)
- ACSL1 (acyl-CoA synthetase long chain family member 1)
- HMGB1 (high mobility group box 1)
- HMGB2PDE4B
- MARCHF6 (membrane associated ring-CH-type finger 6)
- SECISBP2L (SECIS binding protein 2 like)
- TAF9 (TATA-box binding protein associated factor 9)
- PAM (peptidylglycine alpha-amidating monooxygenase)
- ARIH2 (ariadne RBR E3 ubiquitin protein ligase 2)
- IGF2R (insulin like growth factor 2 receptor)
- GNAS (GNAS complex locus)
- HSDL2 (hydroxysteroid dehydrogenase like 2)
- MAOA (monoamine oxidase A)
- OLFML2A (olfactomedin like 2A)
- KDM5D (lysine demethylase 5D)
- PTK2 (protein tyrosine kinase 2)
- ACAA2 (acetyl-CoA acyltransferase 2)
